# GSE245354 6 V 4 HEMIN HUMAN

Organism: Homo sapiens
Source: Enrichr library RummaGEO DrugPerturbations 2025
Set type: genes differentially expressed after treatment with a drug or compound
Resource: https://rummageo.com/

Down-regulated or lower (6):
- CHRNA2 (cholinergic receptor nicotinic alpha 2 subunit)
- GSG1L2 (GSG1 like 2)
- HBG1 (hemoglobin subunit gamma 1)
- OR10K1 (olfactory receptor family 10 subfamily K member 1)
- SLAMF1 (signaling lymphocytic activation molecule family member 1)
- TEX46 (testis expressed 46)

Study: GSE245354
